Organism: Homo sapiens
Source: Enrichr library SysMyo Muscle Gene Sets
Set type: genes differentially expressed in disease samples or models against controls
Resource: http://sys-myo.rhcloud.com/

Down-regulated or lower (199):
TCIM, SSNA1, SNN, STC1, INTS15, KEAP1, UBXN6, APOLD1, ARFIP2, ZDHHC16, CENPBD2P, CHCHD5, SURF2, UBE2Q1, NFIL3, YTHDF1, AUP1, POLR1C, RPL36, RPL22L1, RPL10L, GSTP1, POLE4, CCT5, BYSL,
SMCO4, SIX2, SMNDC1, CEBPD, PPP1R27, UQCC4, MT1G, B4GALT5, SLC22A5, CDK2, PPP4C, UBAP1, SOX17, C19orf53, PCGF1, RPS10P5, NDEL1, DEDD, RMND5B, JTB, SLPI, CARS1, SOCS2, C8orf33, METTL1,
SLC2A3, IFRD2, SVIP, ZNHIT1, RARRES1, THAP7, ZNF622, SLC10A3, BCL7B, ERI3, AIRIM, SSU72, RHOG, TSSC4, FLAD1, EDNRB, EXT2, CIAO2B, NOB1, RNF149, MAFF, SLC39A14, EXOSC5, METTL26, TRMT112,
FBXO6, NOP16, GLRX, RABAC1, GPN2, PNP, POMGNT1, EDEM2, RAD23A, S1PR1, SEH1L, PCTP, SAP30, MED16, TGIF1, TWNK, USE1, NUPR1, DEDD2, IMPDH2, NXT1, CSRNP1, ATP6V0E1, LYRM4, NEDD9,
TMEM140, MPDU1, PSMA7, ITPRIP, GFUS, TBPL1, SF3B5, NAXE, SECISBP2, RNF113A, MIEN1, MED8, MAD2L2, ARRDC2, NHP2, LSM7, YARS1, PDE12, P2RY2, GMPPA, MPLKIP, NANS, ELL2, PFKFB3, ISG20L2,
SLBP, TTI2, NNMT, IP6K3, CDK2AP2, DNAJB6, GNB2, FTSJ1, DUSP23, PHF5A, PLA2G15, DESI1, SNRPB, COPE, METTL22, SPCS3, ABHD5, MEA1, NOP14, EIF2S2, RPS19BP1, CREB3, IL6R, BLVRB, RFNG,
IL1R1, YRDC, DRAP1, TXNL4B, ADPRS, SH3RF1, PSME3, CCDC86, RPA3, SOD2, TMEM97, MYG1, IMP4, WHAMM, STRA13, STK17A, SLCO4A1, MRPL24, NEU1, C1orf50, DPH2, HTATIP2, PDE4D, POP7, RASD1,
RSBN1, DDX39A, SCN1B, SLC25A38, ADM, CLPP, DUSP14, DUS3L, SARNP, BOD1, ANGPTL7, TGM2, CHUK, RNF114, OGFOD3, CIB1, DAD1, NR1H2, LSM2, BANP, TAF5, GABARAPL1, DNAJB9, RFC2

Set: MGS600 Human old skel muscle myotonic dystrophy type 2 v healthy GSE7014
Study: GSE7014
